Organism: Homo sapiens
Source: Harmonizome dataset NIBR DRUG-seq U2OS MoA Box Gene Expression Profiles
Set type: drug perturbation
Association: gene-drug perturbation associations by differential expression of gene following drug perturbation
Measurement: gene expression by RNA-seq

Increased expression (10):
VIM, IGFBP1, FTH1, RPL5, ACTG1, TUBA1A, EIF1, RPL6, RPL23, EIF3L

Decreased expression (78):
DTYMK, AP2S1, ROMO1, SNRPB, HSD17B10, RPL37A, COX5B, NDUFA13, POLR2E, EIF5AL1, RPS15, CCND3, POLR2L, UBE2C, RPS5, COX8A, CCT7, VPS28, NDUFA11, NDUFB10, SSNA1, HMGA1, ATOX1, PDZD2, GAPDH,
NME1, CST3, SEC61A1, TMEM9, PCOLCE, TOMM40, LGALS1, HSPA8, SRMS, ASL, RPL15, UBC, NDUFAF8, PHPT1, BUD31, ANKRD13B, ZDHHC8, MFAP2, COX6B1, SSR4, RPLP2, NHP2, EIF3C, TUBB4B, JPT1,
CCNI, PRPF8, GSDMD, METTL26, NDUFB7, MICOS13, UNC13D, KRT17, PLEC, MLF2, CENPB, ARF6, UBB, NAA10, FES, MVP, RPL41, RPS27, CIB1, NDUFA2, NEDD8, BOP1, HSPBP1, FAU, TBC1D22A,
RPL18, PTOV1, TRAP1

Set: BB-57-AZ77_10uM
Dose=10uM (Novartis)
